# Camptothecin

Organism: Homo sapiens
Source: Enrichr library LINCS L1000 Chem Pert Consensus Sigs
Set type: genes differentially expressed after treatment with a drug or compound
Resource: https://maayanlab.cloud/sigcom-lincs/#/Download

Up-regulated or higher (244):
ADO, AEN, AFG2B, AHCY, ALDH5A1, ALOX5, ANXA4, AP1S2, APOL2, ARMCX1, ASPN, ATF3, ATF5, BCL2L1, BEX1, BEX4, BHLHE41, BLCAP, BTG2, BTG3, CCN3, CCNE1, CCNE2, CCP110, CD14,
CDK2, CDK5R1, CDKN1A, CEBPG, CES2, CFB, CLEC7A, CLP1, CLU, CNP, CST3, CSTA, CXADR, CXCL13, CYBRD1, DDB2, DDT, DLX2, DNAJC9, DPH2, DSP, DTL, DUSP14, DYRK3, EGR2,
ELP5, EMC7, ENPP4, FAM131A, FAM53C, FAS, FASTKD5, FDXR, FEN1, FGFR3, FOSB, FPR1, FUCA1, GAA, GADD45A, GCH1, GLA, GLOD4, GMPR2, GNPDA1, GPM6B, GPX1, GRN, GSPT2, GSTM3,
HDHD3, HERC5, HLA-A, HLA-B, HLA-C, HLA-DQA1, HLA-F, HNRNPH2, ID1, IER2, IFI27, IFI30, IFI35, IFI44, IFI6, IFIT1, IFIT3, IFIT5, IGFBP6, IL1RN, IMP3, IMPA1, INPP1, IRF9, ISG15,
JOSD1, KLF10, KRT10, KRT13, KRT14, KRT16, KRT17, KRT5, LAGE3, LAMP3, LGALS3BP, LIMK2, LUM, LY96, MAFB, MAGEA3, MAGEA6, MAP7D1, MARCKSL1, MCL1, MEPCE, METTL17, MICALL1, MLLT11, MOAP1,
MRPL34, MRPS2, MSL1, MX1, MX2, NAT1, NDUFB1, NDUFS3, NEFH, NEU1, NFKBIA, NINJ1, NIP7, NISCH, NKX3-1, NOLC1, NOP10, NOP56, NPY, NXF1, OAS2, OGDHL, OSGEP, OXA1L, P4HTM,
PAK1IP1, PAQR3, PAQR6, PARP2, PCNA, PERP, PI3, PLAGL2, PMAIP1, PNP, POLE3, POLR2H, POMZP3, PPIF, PPP1R3C, PPP1R8, PRAF2, PRPF4, PSMB8, PTGS2, QDPR, R3HDM4, RAD51C, RADX, RALGDS,
RCBTB2, REG1A, RELB, RETREG2, RGS2, RPS27L, RTP4, SAC3D1, SAT1, SCAND1, SCG2, SCO2, SELENOP, SERPINB5, SESN1, SF3B4, SFN, SGK1, SIK1, SLC10A3, SLC25A4, SLC31A2, SLPI, SMG8, SNAI2,
SOX9, SPATA20, SPR, SUV39H1, SYNGR2, TAP1, TAX1BP3, TIGAR, TKTL1, TM2D3, TMC5, TMPO, TNFRSF10B, TOB1, TOR3A, TP53, TP53I3, TP63, TRIAP1, TRIM21, TRIM22, TRIM29, TSPAN6, TSPO, TXLNA,
TYMP, UBE2A, UBE2D1, UBE2Q1, UBR7, UTP14A, VAMP1, VCPKMT, VDR, WDR45, YRDC, YTHDF1, ZDHHC11, ZDHHC4, ZMAT3, ZNF14, ZNF232, ZNF512B, ZNF593

Down-regulated or lower (247):
NBAS SPAG9 TBL1XR1 CDK14 EPB41L2 PDS5A STK3 TNC EPS8 NCALD NF1 BHMT2 INPP4B PIP4K2A PLCB4 CASK QPRT LAMA4 ADAM9 SATB2 ABCC4 MSMO1 ZC3HAV1 MAP3K4 HMOX1
COL4A1 SLC25A13 AKR1B10 MSRA EPS15 ARHGAP12 NRP1 DENND1B ERP44 NDUFS4 ZMIZ1 CUL1 MYCBP2 VPS13B FABP1 PDGFC JARID2 ELOVL6 DIAPH2 MAST2 CLOCK CEACAM6 YWHAZ MBNL2 ZMYM2
TCF12 UPF2 IGF1R CDYL PXDN TRIM24 MBNL1 ITGA6 RBPMS MGLL NES FNDC3B TULP4 PLOD2 SEC63 CAV2 ZEB1 XYLT1 ANO10 LRBA SERPINA5 ITGB5 TFPI CNN3 VRK2
PPARG DLGAP5 GLIPR1 SMARCC1 SLC38A6 PTPRG FXR1 TXNRD1 GMDS CCNC PFKP PRKCA COG5 IGF2BP3 THBS1 CREB3L2 SLC7A11 CNOT2 ADCY9 PHACTR2 PLIN2 FAR2 RAP1GDS1 JAK1 EIF5A
UBR5 PAPOLA TRIP12 EZR REV3L GULP1 VPS28 CHD9 CENPF EML4 AUTS2 COL4A2 ACTG2 ALCAM ZMYND8 PLK1 PPP2R3C ARHGAP5 LHFPL2 RMND1 RAPGEF2 ADAM10 PTPN12 UGP2 TOX3
FRYL CEP350 FASN NCK2 ITGAV TIMP3 UBE3C MAP4K4 NCOR1 PTK2 ZHX2 LTBP1 GALNT1 TAB2 ENPEP IGF2R TOP2B HMGA2 FDFT1 MDFIC FBN2 DOCK4 HMGCS1 CEP170 TFF3
EFEMP1 TMEM131 PIK3CB FN1 WNT5A PHKB ARFGEF1 CLTC CDC20 ASCC3 TLE1 EGFR ZBTB38 TMEM135 VWF DCAF6 SFRP1 SLC39A8 PITPNC1 HK1 RREB1 RHOBTB3 LPP LIMS1 HMMR
FOXJ3 INTS8 SCD FUT8 PPP1R12A ATXN1 AKR1C2 NRCAM SMC4 TPM4 PLCB1 INSIG1 SMAP1 SLC12A2 CP AMMECR1 EHBP1 CDK19 STK39 TTK ITPR2 GRB10 CST1 MAN2A1 KIF14
ADK AGO2 TPP2 ATF6 ZNF277 ST7 DAB2 MNAT1 PAPSS2 ME1 SMYD3 AKAP12 ASPM IGF2BP2 ACACA ACTR3 NTS CHD7 MTREX TRIO NOTCH2 NNMT RSRC1 TNIK AKR1C1
CUX1 MYO6 AMIGO2 PRKDC MACF1 MYO10 GMPS RASA1 DLC1 NQO1 DOCK9 NEDD4 NCOA3 NRIP1 VPS13C CHCHD3 WWTR1 DLG1 MPZL1 GALNT7 ACO1 EPHB2
